Silenced gene: DNM1L
Species: Homo sapiens
Database: CM4AI KOLF21J CRISPRi Gene Perturbation Atlas, Harmonizome

Up-regulated genes (224):
ABCB1, ADAM20, ADGRF5, ADRA1B, AGT, AMN, APOC4, ARMS2, ARSI, ART1, ASB14, ATF5, ATG4D, ATP10B, ATP6AP2, AVPR1B, BAX, BBC3, BHLHA15, BIRC3, BLOC1S2, C17orf78, C2orf78, C7, C9orf57,
CARS1, CBS, CCDC107, CCDC172, CCDC198, CCNB1IP1, CCNB3, CDC42EP3, CFH, CFI, CH25H, CLCA4, CLCN5, CLDN22, CLGN, CNR1, COA1, COPA, COPRS, COX4I1, COXFA4L2, CREB5, CRHBP, CRYZ, CX3CR1,
CXCL13, CXCR6, CYP2F1, CYP4F22, DCC, DDB1, DDIT3, DDIT4, DHRS3, DPPA3, DRC1, DUS3L, EMX2, ERICH6B, ESYT2, FAM131C, FAM167B, FAM43B, FBXO47, FOSB, FOXE1, FOXI2, FOXP3, FUS, FXYD3,
GADD45GIP1, GATA3, GDF15, GJA4, GLYATL3, GMNC, GOLGA6B, GPR50, GTF2A1L, HERC4, HORMAD1, HOXB2, HPGDS, HPX, HTR1B, HUS1B, ID1, IDUA, ITGA10, ITIH4, ITPKC, KCNE1, KCTD12, KHDC3L, KIF2B,
KLK12, LAMB3, LANCL3, LGALS2, LGALS4, LORICRIN, LPA, LRP1, LRRC8A, LTA, LY6G6C, MAP1LC3C, MAPK14, MB, MBOAT4, MCMBP, MEIS1, MGAT4C, MIER1, MINDY4, MKLN1, MLLT10, MOK, MOS, MRGPRE,
NAT16, NEURL3, NFAM1, NGB, NHLRC4, NIM1K, NKX2-5, NOP2, NOTUM, NPIPB11, NPY, NRROS, NUGGC, OR56A4, P2RX6, PADI4, PAGE4, PANO1, PCDHB6, PCDHGC4, PGA5, PIK3CA, PKDREJ, PLET1, PLN,
PLSCR1, PNOC, PNPLA2, PPP1R14C, PPP1R15A, PRDM16, PRELP, PRH2, PRIMA1, PRRT1B, PTAR1, PTGER1, PTGER2, QRICH2, RAB29, RFX6, RIPK3, RNASE7, RNF227, RPE65, SCEL, SCN2B, SDR9C7, SHE, SI,
SIGLEC16, SIM1, SIX1, SLC22A25, SLC24A2, SLC26A2, SLC26A4, SLC26A9, SLC9C1, SLITRK1, SMC5, SP1, SPANXN4, SPATA9, SPINK14, SSTR5, STMND1, SULT1A2, SUSD6, SYT15, TAT, TBC1D23, TBC1D26, TCEA1, TEKT5,
TFEC, TFPI, TGM2, THSD1, TMEM171, TMPRSS7, TP53INP2, TPSB2, TRAPPC1, TRIO, TRPV6, TTC19, TTC22, TUBB2B, TYMP, WNT4, WNT7B, XTBD1, ZIC4, ZNF143, ZNF398, ZNF529, ZNF658, ZNF804A
